Organism: Homo sapiens
Source: Enrichr library LINCS L1000 Chem Pert
Set type: genes differentially expressed after treatment with a drug or compound
Resource: https://clue.io/

Up-regulated or higher (30):
- ADH5 (alcohol dehydrogenase 5 (class III), chi polypeptide)
- AOX1 (aldehyde oxidase 1)
- AP3S2 (adaptor related protein complex 3 subunit sigma 2)
- ARHGAP25 (Rho GTPase activating protein 25)
- ASRGL1 (asparaginase and isoaspartyl peptidase 1)
- BNIP3 (BCL2 interacting protein 3)
- C5 (complement C5)
- CASC3 (CASC3 exon junction complex subunit)
- CBLL1 (Cbl proto-oncogene like 1)
- CD33 (CD33 molecule)
- CDC25B (cell division cycle 25B)
- CDHR1 (cadherin related family member 1)
- CYP2A7 (cytochrome P450 family 2 subfamily A member 7)
- EPS15 (epidermal growth factor receptor pathway substrate 15)
- GAPDH (glyceraldehyde-3-phosphate dehydrogenase)
- GRID2 (glutamate ionotropic receptor delta type subunit 2)
- H4C3 (H4 clustered histone 3)
- HDC (histidine decarboxylase)
- INTS9 (integrator complex subunit 9)
- IPO9 (importin 9)
- ITGB3 (integrin subunit beta 3)
- LSM14A (LSM14A mRNA processing body assembly factor)
- NRG1 (neuregulin 1)
- PPP2R5B (protein phosphatase 2 regulatory subunit B'beta)
- PSMD10 (proteasome 26S subunit, non-ATPase 10)
- SORBS3 (sorbin and SH3 domain containing 3)
- TAF4 (TATA-box binding protein associated factor 4)
- TM4SF1 (transmembrane 4 L six family member 1)
- XPNPEP2 (X-prolyl aminopeptidase 2)
- ZNF821 (zinc finger protein 821)

Down-regulated or lower (15):
- CD86 (CD86 molecule)
- IFT74 (intraflagellar transport 74)
- PAPPA2 (pappalysin 2)
- LOX (lysyl oxidase)
- ANKRA2 (ankyrin repeat family A member 2)
- BIRC5 (baculoviral IAP repeat containing 5)
- MKNK1 (MAPK interacting serine/threonine kinase 1)
- CCNC (cyclin C)
- GRM8 (glutamate metabotropic receptor 8)
- EYA2 (EYA transcriptional coactivator and phosphatase 2)
- IDE (insulin degrading enzyme)
- PNLIPRP2 (pancreatic lipase related protein 2 (gene/pseudogene))
- ASAP3 (ArfGAP with SH3 domain, ankyrin repeat and PH domain 3)
- CYP3A43 (cytochrome P450 family 3 subfamily A member 43)
- CD8A (CD8 subunit alpha)

Gene list: CPC006 VCAP 6H-BRD-K10705233-40.0
